Set: BRD-K27316855_1,25-DIHYDROXYVITAMIN D3_HCC515_6.0_h_1.0_um
Species: Homo sapiens
Database: Harmonizome dataset LINCS L1000 CMAP Signatures of Differentially Expressed Genes for Small Molecules
Set type: small molecule perturbation
Association: gene-small molecule associations by differential expression of gene following small molecule perturbation
Measurement: gene expression by L1000 assay

Increased expression (29):
FXYD6, IDO1, TXNIP, CLDN4, TMSB15A, CLDN3, IGFBP3, SERPINF1, C1QA, CLPX, ADAMDEC1, RGS1, 1060P11.3, CP, NXN, CAPG, COL6A3, CXCL10, CTSH, MEIS2, DDIT4, S100A8, KLK11, H1-2, COLEC12,
DPP4, CSTA, PERP, SMCO4

Decreased expression (18):
CXCL2, TENT5A, ANXA5, PCDH9, EIF5, TPBG, DDX17, ELF1, ATP2B1, CXCL8, SRRM2, DKK1, YWHAB, ST3GAL5, BRD2, RBMS1, ADGRG2, DYRK2
